LJP009 A375 24H-ZM-447439-10
Homo sapiens, Enrichr library LINCS L1000 Chem Pert

Set type: genes differentially expressed after treatment with a drug or compound
Resource: https://clue.io/

Up-regulated or higher (80):
- EMP1 (epithelial membrane protein 1)
- ARHGAP32 (Rho GTPase activating protein 32)
- TM9SF3 (transmembrane 9 superfamily member 3)
- COMP (cartilage oligomeric matrix protein)
- SLC16A6 (solute carrier family 16 member 6)
- GALNT7 (polypeptide N-acetylgalactosaminyltransferase 7)
- CEMIP2 (cell migration inducing hyaluronidase 2)
- CLCA1 (chloride channel accessory 1)
- WDR45 (WD repeat domain 45)
- MXRA5 (matrix remodeling associated 5)
- KLF4 (KLF transcription factor 4)
- SULT1A1 (sulfotransferase family 1A member 1)
- ADGRE5 (adhesion G protein-coupled receptor E5)
- AVPI1 (arginine vasopressin induced 1)
- QPCT (glutaminyl-peptide cyclotransferase)
- NIPSNAP1 (nipsnap homolog 1)
- MINDY1 (MINDY lysine 48 deubiquitinase 1)
- SESN1 (sestrin 1)
- DUSP4 (dual specificity phosphatase 4)
- CLEC2B (C-type lectin domain family 2 member B)
- ZW10 (zw10 kinetochore protein)
- TSPAN31 (tetraspanin 31)
- DDB2 (damage specific DNA binding protein 2)
- TRIM2 (tripartite motif containing 2)
- IDH1 (isocitrate dehydrogenase (NADP(+)) 1)
- TENT5A (terminal nucleotidyltransferase 5A)
- NRCAM (neuronal cell adhesion molecule)
- KRT18 (keratin 18)
- DNAJC12 (DnaJ heat shock protein family (Hsp40) member C12)
- CHMP1B (charged multivesicular body protein 1B)
- PTHLH (parathyroid hormone like hormone)
- MVP (major vault protein)
- MFAP5 (microfibril associated protein 5)
- IGFBP5 (insulin like growth factor binding protein 5)
- PRAF2 (PRA1 domain family member 2)
- ZMAT3 (zinc finger matrin-type 3)
- TPD52 (tumor protein D52)
- FIS1 (fission, mitochondrial 1)
- CSRP1 (cysteine and glycine rich protein 1)
- LGALS4 (galectin 4)
- SIDT2 (SID1 transmembrane family member 2)
- DAB2 (DAB adaptor protein 2)
- ADD3 (adducin 3)
- TST (thiosulfate sulfurtransferase)
- LXN (latexin)
- BZW2 (basic leucine zipper and W2 domains 2)
- SCAND1 (SCAN domain containing 1)
- MAOA (monoamine oxidase A)
- DLX2 (distal-less homeobox 2)
- SQSTM1 (sequestosome 1)
- FXYD3 (FXYD domain containing ion transport regulator 3)
- RHOV (ras homolog family member V)
- ORAI3 (ORAI calcium release-activated calcium modulator 3)
- ITPRID2 (ITPR interacting domain containing 2)
- SST (somatostatin)
- PTGS1 (prostaglandin-endoperoxide synthase 1)
- CYBA (cytochrome b-245 alpha chain)
- RPS27L (ribosomal protein S27 like)
- RETREG1 (reticulophagy regulator 1)
- LIMA1 (LIM domain and actin binding 1)
- GPRC5A (G protein-coupled receptor class C group 5 member A)
- MAP7 (microtubule associated protein 7)
- LGALS3BP (galectin 3 binding protein)
- IFI27 (interferon alpha inducible protein 27)
- SRSF5 (serine and arginine rich splicing factor 5)
- GSN (gelsolin)
- TSPAN13 (tetraspanin 13)
- COBL (cordon-bleu WH2 repeat protein)
- SOCS2 (suppressor of cytokine signaling 2)
- PLA2G2A (phospholipase A2 group IIA)
- SHTN1 (shootin 1)
- MEIS1 (Meis homeobox 1)
- ASPH (aspartate beta-hydroxylase)
- DDX17 (DEAD-box helicase 17)
- IGFBP3 (insulin like growth factor binding protein 3)
- ABHD4 (abhydrolase domain containing 4, N-acyl phospholipase B)
- GLRX (glutaredoxin)
- NUPR1 (nuclear protein 1, transcriptional regulator)
- SLC67A1 (solute carrier family 67 member 1)
- HMOX1 (heme oxygenase 1)

Down-regulated or lower (80):
RRM2, HMGB1, FSCN1, EZH2, TMEM97, TCL1A, EGFR, IL7R, C6orf62, INAVA, S100A7, NT5DC2, GINS2, KIF14, KRT5, KIT, BPHL, MYBL1, PTN, POLE2, DLGAP5, S100A12, NEFH, DCK, CDC42,
SLC16A3, LMNB1, HOPX, IGL, YKT6, TUBB, FGFR1, HSPA8, STMN1, PLBD1, TACSTD2, MSH6, SMC4, NR2F1, CYP4B1, BCHE, PROM1, RRAS2, MCM5, CCNA2, ZNF22, MEX3D, ALB, H2BC8, DONSON,
CDK1, BIRC5, TUBB2A, IGHM, ZFP36L1, DUSP2, MCM6, ZFP36L2, UBE2C, PFN2, DEFB1, VDAC1, CLPX, CKS1B, MATN2, GCLM, CDC25A, CDKN2A, MCM2, TOP2A, NFIB, PLK1, GINS1, EFEMP1, PCLAF,
S100A2, SHB, TYMS, LTF, SORL1
